Organism: Homo sapiens
Source: Harmonizome dataset CMAP Signatures of Differentially Expressed Genes for Small Molecules
Set type: small molecule perturbation
Association: gene-small molecule associations by differential expression of gene following small molecule perturbation
Measurement: gene expression by microarray

Increased expression (100):
NPC1 SERINC5 FEZ2 KRIT1 F3 RIMS3 SLC24A3 PLSCR1 RECQL5 ARID3B MTCL2 MRPS14 SS18 PRRG2 BLZF1 PSME4 SYDE1 BBS4 FLJ11292 ANXA2P3 HEYL CD300A CCDC186 HOXA1 KRT75
PYGB GPR35 GSDME ZFTRAF1 ZNF10 B3GALT4 UBOX5 HABP4 LY96 PIK3C2B PTN PAK4 SPP1 RGS1 PIN4 RUNX1 TNFRSF12A ALDH3B1 DBNDD1 KCNJ5 GPR161 SLC2A8 PPP1R15A LRRC8B PI4K2A
KHK DRD2 CYLD H2BC9 RTN2 PODNL1 GAB1 SLC9A1 FSTL3 SOS2 BIK NOD2 ZNF500 BTN3A2 UGCG DNMBP ZNF518A F2RL1 PBXIP1 KDM7A WIPI1 MAGEH1 NR6A1 VPS41 CD47
NF1 PPIL2 CCNG2 DRC8 TRIM5 HAP1 PCK1 TGFB1 OR52A1 RGS3 DCAF15 CDKL3 SHFL ICA1 CR1 SIPA1L3 KRAS CD40 APOBEC3C SH3BP1 MCOLN1 RTL8A ZNF177 PEG10 TCTA

Decreased expression (100):
ADAM15, ADGRE1, AEN, ALS2CL, ANKRD40, ANXA2P2, APBB1IP, APOBR, ATP8B2, BPHL, C1QTNF3, CASZ1, CCDC71, CCDC85C, CCDC9, CD34, CD70, CDA, CDH10, CNPY4, CORT, CYP17A1, DNAJC3, DOC2A, EDAR,
EDC4, ETV4, GGTLC1, GPR27, GRAMD1B, GRIP2, H2AC14, H2BC6, H4C4, HAAO, HAMP, HOXC8, ICAM4, ID3, IL1RAPL2, INCENP, INO80D, IRF2BP1, JUP, KIR2DS1, KLK15, KMT5A, LAIR2, LAMB2, LRFN4,
LTBP2, MAGEF1, MAPK13, MDM4, MICAL3, MTA2, MTARC1, MX2, NCS1, NKX3-2, ODAD2, OR7E156P, PADI1, PCDH12, PDE12, PDZD7, PEAK1, PIGL, PLA2G15, PRKG2, RAB23, RAB3IL1, RNF126P1, RPAP2, RPUSD2,
SETD1A, SIGLEC15, SIGLEC5, SLC12A9, SLC22A14, SLC44A1, SLC5A5, SOX12, SREK1IP1, SSTR5, STXBP5L, SYN3, TBC1D2, TBXAS1, TMC7, TONSL, TRAF2, TRPV6, TSPYL2, UCN, USB1, USP27X, YY2, ZNF276, ZNF510

Gene set: homochlorcyclizine-2386
